Organism: Homo sapiens
Source: Harmonizome dataset Tahoe Therapeutics Tahoe 100M Perturbation Atlas
Set type: drug perturbation
Association: gene-drug perturbation associations by differential expression of gene following drug perturbation
Measurement: gene expression by RNA-seq

Increased expression (100):
- BHLHE40 (basic helix-loop-helix family member e40)
- TM4SF1 (transmembrane 4 L six family member 1)
- SMAD3 (SMAD family member 3)
- HIVEP2 (HIVEP zinc finger 2)
- SOD2 (superoxide dismutase 2)
- DPYSL3 (dihydropyrimidinase like 3)
- RASA2 (RAS p21 protein activator 2)
- NAV2 (neuron navigator 2)
- CTNND1 (catenin delta 1)
- SPSB1 (splA/ryanodine receptor domain and SOCS box containing 1)
- ESYT2 (extended synaptotagmin 2)
- MAPK8 (mitogen-activated protein kinase 8)
- ZFC3H1 (zinc finger C3H1-type containing)
- PARP14 (poly(ADP-ribose) polymerase family member 14)
- CAMTA1 (calmodulin binding transcription activator 1)
- MTSS1 (MTSS I-BAR domain containing 1)
- OGA (O-GlcNAcase)
- PLEC (plectin)
- SENP5 (SUMO specific peptidase 5)
- KDM7A (lysine demethylase 7A)
- KAZN (kazrin, periplakin interacting protein)
- PRELID2 (PRELI domain containing 2)
- PPP3CC (protein phosphatase 3 catalytic subunit gamma)
- MICAL2 (microtubule associated monooxygenase, calponin and LIM domain containing 2)
- TNIP1 (TNFAIP3 interacting protein 1)
- WWTR1 (WW domain containing transcription regulator 1)
- TMEM39A (transmembrane protein 39A)
- UBR4 (ubiquitin protein ligase E3 component n-recognin 4)
- EHBP1L1 (EH domain binding protein 1 like 1)
- CPEB2 (cytoplasmic polyadenylation element binding protein 2)
- HSPA8 (heat shock protein family A (Hsp70) member 8)
- NRIP1 (nuclear receptor interacting protein 1)
- ZSWIM6 (zinc finger SWIM-type containing 6)
- PSME4 (proteasome activator subunit 4)
- ZNF451 (zinc finger protein 451)
- CEP95 (centrosomal protein 95)
- RSRP1 (arginine and serine rich protein 1)
- SPAG9 (sperm associated antigen 9)
- SNX14 (sorting nexin 14)
- FAM107B (family with sequence similarity 107 member B)
- ERRFI1 (ERBB receptor feedback inhibitor 1)
- TPST1 (tyrosylprotein sulfotransferase 1)
- CHD1 (chromodomain helicase DNA binding protein 1)
- PTPN1 (protein tyrosine phosphatase non-receptor type 1)
- ABTB2 (ankyrin repeat and BTB domain containing 2)
- PPP6R3 (protein phosphatase 6 regulatory subunit 3)
- MAGI3 (membrane associated guanylate kinase, WW and PDZ domain containing 3)
- ELOVL5 (ELOVL fatty acid elongase 5)
- PMM2 (phosphomannomutase 2)
- VEGFA (vascular endothelial growth factor A)
- DSCAM (DS cell adhesion molecule)
- CKAP5 (cytoskeleton associated protein 5)
- ICE1 (interactor of little elongation complex ELL subunit 1)
- ST3GAL1 (ST3 beta-galactoside alpha-2,3-sialyltransferase 1)
- HIVEP3 (HIVEP zinc finger 3)
- GPR107 (G protein-coupled receptor 107)
- NKTR (natural killer cell triggering receptor)
- TLCD2 (TLC domain containing 2)
- SACM1L (SAC1 like phosphatidylinositide phosphatase)
- ZZEF1 (zinc finger ZZ-type and EF-hand domain containing 1)
- MYO19 (myosin XIX)
- TMF1 (TATA element modulatory factor 1)
- POLR2A (RNA polymerase II subunit A)
- SUCO (SUN domain containing ossification factor)
- SLC7A2 (solute carrier family 7 member 2)
- APAF1 (apoptotic peptidase activating factor 1)
- SCAF8 (SR-related CTD associated factor 8)
- RAB7A (RAB7A, member RAS oncogene family)
- SEC22A (SEC22 homolog A, vesicle trafficking protein)
- PIK3CB (phosphatidylinositol-4,5-bisphosphate 3-kinase catalytic subunit beta)
- ENTPD4 (ectonucleoside triphosphate diphosphohydrolase 4)
- RFFL (ring finger and FYVE like domain containing E3 ubiquitin protein ligase)
- USP47 (ubiquitin specific peptidase 47)
- MTMR14 (myotubularin related protein 14)
- DDB1 (damage specific DNA binding protein 1)
- RAPH1 (Ras association (RalGDS/AF-6) and pleckstrin homology domains 1)
- MYSM1 (Myb like, SWIRM and MPN domains 1)
- SLC1A1 (solute carrier family 1 member 1)
- CUL4B (cullin 4B)
- ANKRD36 (ankyrin repeat domain 36)
- VMP1 (vacuole membrane protein 1)
- ADAM19 (ADAM metallopeptidase domain 19)
- PDIA5 (protein disulfide isomerase family A member 5)
- RINT1 (RAD50 interactor 1)
- RIPK1 (receptor interacting serine/threonine kinase 1)
- GLYR1 (glyoxylate reductase 1 homolog)
- SPTBN1 (spectrin beta, non-erythrocytic 1)
- COG6 (component of oligomeric golgi complex 6)
- ZCCHC17 (zinc finger CCHC-type containing 17)
- PHRF1 (PHD and ring finger domains 1)
- PUM2 (pumilio RNA binding family member 2)
- HPCAL1 (hippocalcin like 1)
- NPC1 (NPC intracellular cholesterol transporter 1)
- SPTAN1 (spectrin alpha, non-erythrocytic 1)
- ST3GAL6 (ST3 beta-galactoside alpha-2,3-sialyltransferase 6)
- TRIM22 (tripartite motif containing 22)
- KIAA1217 (KIAA1217)
- ARFGEF1 (ARF guanine nucleotide exchange factor 1)
- STX1A (syntaxin 1A)
- SGMS1 (sphingomyelin synthase 1)

Decreased expression (100):
IGFBP3, VIM, FN1, COL1A1, NDRG1, SPARC, COL1A2, HSP90B1, TMSB10, TIMP3, SERPINE1, GAPDH, CDH13, COL6A3, TGFBI, HSPA5, TPM4, PSD3, PABPC1, CALR, ENO1, MT2A, VCAN, PLOD2, FBN1,
MARCKS, CANX, F3, DPYD, ASPH, P4HB, RPS6, CALD1, RPS8, SEMA5A, FTL, ADAMTS6, ZBTB20, ACTG1, GBE1, MAP1B, LOX, COL6A1, LIMS1, LGALS1, LDHA, POSTN, COL5A1, S100A9, TMEM158,
SPOCK1, PTMA, TRPS1, RPL35A, B2M, DCBLD2, FOXP1, CXCL8, PTK2, NAMPT, RPL8, TRAM1, MTDH, IL6ST, HLA-B, RPS19, RRBP1, INHBA, POTEF, COL6A2, SERPINE2, GARS1, LOXL2, PFN1, S100A6,
NALF1, LMAN1, PKM, IER3, TPM1, TPM2, DSTN, PDIA3, MAP4, HSP90AA1, P4HA1, SLC38A2, YBX1, EDIL3, SEPTIN7, COL3A1, HSP90AB1, MYADM, RPL28, TMSB4X, CLMP, IFI6, S100A10, EEF2, IL6

Gene set: Aspirin_HS-578T
Aspirin perturbation in HS-578T cell line (Tahoe Therapeutics)
